Gene set: GSE143782 3 V 8 CALCITRIOL HUMAN
Species: Homo sapiens
Database: Enrichr library RummaGEO DrugPerturbations 2025
Study: GSE143782
Set type: genes differentially expressed after treatment with a drug or compound
Resource: https://rummageo.com/

Up-regulated or higher (5):
CYP24A1 MOGAT1 NBPF1 OR2A42 RARRES2
